Organism: Homo sapiens
Source: Enrichr library HDSigDB Human 2021
Set type: gene signatures collected for Huntington's disease research
Resource: https://www.hdinhd.org/

Genes (18):
AARS1 ATP6V1C1 ATP6V1C2 CHD4 HSD17B12 LAMC1 LMNB1 MTCL2 PPP4R4 PTMS RASAL1 RPS13 SEC62 SPATS2L SPTB SYT2 TRIM2 VPS4A

Gene list: Insoluble Proteins Decreased In Cortex Of 5 Wk R6/2 Mice Vs WT PMID29166617
Study: PMID:29166617
